# Broxuridine

Organism: Homo sapiens
Source: Enrichr library LINCS L1000 Chem Pert Consensus Sigs
Set type: genes differentially expressed after treatment with a drug or compound
Resource: https://maayanlab.cloud/sigcom-lincs/#/Download

Up-regulated or higher (244):
ABCD3 ABHD6 ACTA1 ACTA2 ACTG2 ACVR2A ADGRG2 ADH1B ADH5 ADM ADORA2B AGT AHR AK4 AKR1C3 ALDH2 ALDH3A1 ANG ANPEP AP1S2 APLP1 AQP3 ASPH ASPN AZGP1
BBOX1 BEX4 BIN1 C3 CALB1 CASP1 CBS CCL19 CD1A CD1C CD1E CD200 CD300A CD36 CD52 CD9 CD93 CD99 CDC42EP1 CDK1 CEACAM5 CES1 CFP CHST1 CLCA4
CLEC2B CLEC7A CLU CNN1 COL5A2 COX7A1 COXFA4 CPVL CRIP1 CRYAB CST3 CX3CR1 CXCL12 CXCL14 CYB5A CYTIP DAPK1 DBI DCK DCN DCPH1 DCUN1D4 DDB2 DHRS9 DNASE1L3
DPYSL2 EAPP ECM1 EFHD1 EGR3 EIF4E2 EMP1 ENPP2 EPHX1 EVI2A F13A1 F2RL1 FABP4 FAR2 FCGBP FGFR3 FLT3 FMO2 FMO5 FN1 FSCN1 GAS1 GATM GNAI1 GNG11
GPR183 GRB14 GUCY1A1 GUCY1B1 GYG2 HACD2 HAT1 HIP1 HLA-B HOXC6 HPGD HPRT1 ID4 IFNGR1 IGFBP2 ITGAE KCNE4 KCNJ2 KDM3A KLF2 KRT19 KRT23 LAMP3 LGALS2 LMNB1
LSM5 LST1 LXN LY86 LY96 LYN LYPLA1 LYZ MAL MAP7 MARCKSL1 MB MDFIC MEF2C MGP MMD MMP11 MS4A6A MUC5B MX1 MYH11 MYLK NAT1 NDRG2 NDUFA6
NID1 NID2 NOTCH1 NPY1R NREP NRGN NSMAF NUSAP1 OLFML2A PCCB PDP1 PDZK1 PDZK1IP1 PDZRN3 PELI1 PIK3C2B PIP PLAC8 PLSCR1 PMP22 PNMA2 PPP1R1A PPP1R3C PRKAR2B PROM1
PRR7 PSIP1 RAPGEF5 RASGRP1 RBP4 RBPMS RCAN2 RESF1 RIPOR2 RNASE1 RNASE6 RPA3 RPS27L RPS4Y1 S100A10 S100A8 S100A9 SALL2 SAMHD1 SAMSN1 SCG2 SCGB2A1 SDC2 SDCBP SELENBP1
SELENOP SELL SERPINA3 SERPINF1 SHOX2 SIAH2 SLC67A1 SMPDL3A SNAP25 SNRPG SORBS1 SPINK1 SPINK2 SPON1 SPP1 SRC SSBP2 ST6GALNAC2 STMN2 STUB1 SUMO3 TF TFF1 TFPI THAP11
THBS1 THBS2 TMEM14A TMEM47 TOX3 TPBG TPM4 TPPP3 TRAF5 TRIM22 TSPAN13 TUBB2A TUBB6 UPP1 VANGL1 VCAN VSNL1 YWHAH ZBTB18

Down-regulated or lower (241):
GNA11 TCIM PRSS21 LRRN3 SORL1 JTB MT1E GNAS CCL4 SLC39A14 DLK1 IDH3B TACSTD2 ANOS1 RUVBL2 CCT5 RERE SHC1 CLGN NFATC3 PGLYRP1 KCNJ16 TAPBP RFX5 HSP90AB1
HIRA VEGFA ITGB4 CEACAM8 SEC14L1 TMX4 DKK1 TEX2 GPD1L CHIT1 CXCL9 FBN2 MT1HL1 PRMT1 DROSHA INPP4B ERAP2 ADAT1 TPTE CSF3R EIF5B IGF2BP3 PPOX BPGM PIEZO1
CCL5 CLIC3 CCND2 LRP8 ESF1 COL9A1 KRT7 EGFL6 HEXA TMC5 NUDT4 LMO4 DAP3 PILRB LTA4H SIL1 PAEP NKG7 NUDT9 NLGN1 POLG2 SMAD2 GTF3A MMP8 CDA
MSLN XCL1 CAV2 PLCB4 MT2A TIMP1 PCNA MT1M CXCL11 CPS1 STAT1 E2F2 MLLT3 KIF14 COL9A2 DNAJC6 TPSB2 STOM KLF5 FTH1 CDC42 DLX5 DUS4L SOBP CACNA1D
SLIT2 CARMIL1 ARMCX3 B4GALT5 MS4A3 MT1H HAPLN1 CSRP1 SLC2A5 CYP1B1 IRS2 OSBPL10 PRTN3 CRTAC1 SEMA3C LYRM4 RALGDS ZDHHC14 CADM1 CORO2A DIO2 PUS7 SFTPB MPPED2 NXF3
PPP3CA CD40 PIK3CD CSGALNACT1 TM9SF3 EIF2D ARG2 SMARCC2 MRPS16 PRAME SLC7A1 ALOX15B SLC75A1 SOX9 VDAC1 ENOPH1 TENT5A PRKCZ CXCL10 PEX10 PCLO IRF1 OLFM4 ID1 GOLM1
OSMR PDIA3 F5 CIAO3 ADRB2 MT1F SIDT2 ALDH5A1 NEDD4L BHLHE41 ANXA3 STAM EPX FKBP11 SEMA3E GANAB CITED1 KLK2 MECOM PLBD1 TAP1 ARNT2 PPP2R5E SPOCK1 DDX10
CAV1 HMG20B MFSD12 CUTA MED24 VAMP8 LTF SFTPA2 DNAJA3 IFNG NR3C1 ARMCX2 KAZN COG5 NEDD9 MAGEA3 MRPS2 SND1 BMP2 RRBP1 TGM2 SLC4A1 HSPA9 PDZD8 HMGA1
DCSTAMP GSDME CAMK2N1 DEFA4 PTCH1 NVL GPR171 ITGA3 DIRAS3 IDO1 ALAS2 REXO2 BPI SLC25A13 SLPI PICALM EIF4B MMP16 TPSAB1 PRG2 XK SHLD2 CDH16 AHSP TAP2
KIF20A SIGLEC15 ROBO1 GATA2 STIMATE CTSW MAGEA6 GYPA MAMLD1 CAMP ARG1 DYRK3 MT1G CA10 RBM34 KRT17
